Dual Roles Ikaros State GSE93598 1
Mus musculus, Enrichr library RNAseq Automatic GEO Signatures Mouse

Study: GSE93598
Set type: genes differentially expressed between conditions of a GEO RNA-seq study

Up-regulated or higher (250):
Pkp2 Adcy4 Lrp8 Map4k4 Aldoc Pcdhgc3 Slc4a8 Mfap3l Aopep Kctd17 Myo1b Slc36a2 Aig1 Pabpc4 Cnot12 Cavin1 Cpne8 Esam Myo6 Serinc2 Cdk5rap1 Cav1 Gpr68 Rtkn Rbfox2
Fkbp11 Serpinb1a Tfpi2 Or5v1 Zfp462 Igsf3 Dock9 Taldo1 Parp16 Jcad Cd9 Pgap4 Dscaml1 Mical3 Large1 Cltb Caskin2 Lzts2 Mturn Fam167b Srpx2 Arhgef12 Boc Ankrd13b Fcna
Cd36 Rasal2 Tal1 Gstp1 Mgat4b Emp2 Ceacam10 Ptgfrn Gprc5b Dcstamp Tyro3 Fkbp9 Slc22a4 Pnkd Arhgap29 Tmem158 Tmem35b Slc4a9 Mamdc2 Cldn12 Tcaf1 Plxna4 Elavl4 AF366264 Npdc1
Akr1b8 Amotl1 Tm4sf19 Sez6l2 Serpinh1 Ttc23 Nsdhl Rhbdf1 Dab2ip Ugt1a6a Cdc42bpa Shc1 Gadd45a Col24a1 Rtl8b Slc48a1 Gsta3 Tmem119 Gabarapl1 Ugt1a8 Dtx4 Sdc1 Panx1 Apbb2 Adamtsl5
Msmo1 Ptprk Repin1 Spint2 Ctnnb1 Fdps Cystm1 Lamc1 Akap1 Prr13 Slc6a12 Arpin Fibp Inf2 Gpatch11 Morc4 Psma8 Sh3d19 Slc20a2 Ezh1 B3gnt3 Fgfr1 Itgb2 Exoc3l Hsd17b7
Git1 Tfpi Chil3 Myo1d Il11ra1 Cd151 Pip5k1b Scd1 Cc2d2a Tst Col18a1 St3gal2 Tacc2 Myef2 Fxyd2 Homer3 Ctsk Sc5d Ppp2r3a Mfge8 Ift43 Creg1 Bbln 9130008F23Rik Lipn
Arhgef18 Zfp334 Ddc Ecscr Tfrc Ugt1a6b Mvd Prr15 Slc24a5 Abtb3 Cyb5r3 Klhl7 Dhcr24 Bcam Dio2 Xlr4b Plekhn1 Lrfn4 Fads2 Ccser2 Abi3 Uap1l1 Fignl1 Gngt2 Rbms3
Cttn Itgax Frk Mpzl1 Ppic Cavin3 Stap2 Ttc9 Pxdn Nrg4 Zfp239 Il17rc Pebp1 Ndufv1 Ryk Rnf128 Mmp9 Irs2 Atf7ip2 Serpinb6b Ca5b Rassf8 Sgce Cdh5 Glce
Trip6 Trim47 Ulk4 Iqsec3 Sipa1l3 Icam2 Cyp2j6 Selenom Blzf1 Dpp7 Fbln5 Cldn11 Nradd Stard13 Zcchc14 Maoa Galnt6 Tsku Tmem115 Lrpap1 Ppip5k1 Gm20056 Rilp Sqle Evc2
Tshz3 Cyp51 Lama5 Gstm2 Mtfr1 Mmp12 Tmem43 Chchd10 Gclc Clu Smyd2 Fdft1 Prl2c2 Nqo1 Slc10a6 Pls3 Klf9 Fam20c Pmepa1 Thbs2 Xlr4a Ahnak2 Akr1b1 Mgst1 Syde1

Down-regulated or lower (250):
2610524H06Rik 3830403N18Rik 4932414N04Rik 9930111J21Rik1 9930111J21Rik2 AB124611 AC132444.6 AC182748.3 Acad9 Acsm2 Acss1 Adam12 Adamts6 Adap2 Adgrg5 Adgrv1 Aif1 Ank1 Anp32a Hap1 Apoe Arhgap15 Arhgap17 Arhgap4 Arhgef18
Arl6ip1 Asah2 Asb18 Bank1 BC064078 BC094916 BC147527 Bcl11a Bcl2l1 Bglap3 Bicd1 Bnip5 Btk Btla C4b Cacna1d Capn1 Caps2 Casp8 Cbr2 Cd22 Cd48 Cd52 Cd81 Cd86
Cfp Chdh Chic1 Chst15 Clec2g Clec4a1 Clec4a2 Cmah Cpa6 Cpq Crlf3 Crybg2 Ctdsp1 Ctnnd2 Ctss Cyrib Cysltr1 Dcxr Degs2 Dennd1c Dennd2a Disc1 Dmtf1l Dnah12 Dpp4
Dpysl2 Dram2 Ebi3 Emilin2 Erbb3 Ermap Ermard Evl Fam135a Fbxl2 Fcgr1 Fcgr4 Fcrl2 Fcrl5 Fgl2 Fhad1 Flot1 Gbp8 Gdf3 Gm10775 Gm12185 Gm13722 Gm15931 Gm17131 Gm17132
GM21750 GM21962 Gm37515 Gm42669 Gm42785 Gm42927 Gm43498 Gm45038 Gm5316 Gm5431 Gm5697 Gm57858 Gm6345 Gmfg Gpr141 Gpr171 Gramd1b Grap Grk4 Gvin3 H2-Ob H2bc6 Hdac9 Hectd2 Hexd
Hmgb1-ps5 Hmox2 Hpn Hps3 Hsd3b2 I830077J02Rik Ifi27l2a Ifit1bl1 Igbp1 Igkc Itga6 Jak3 Jaml Jup Kcnq5 Kctd14 Klrk1 Kmo Krt222 Limd2 Lix1 Lpcat1 Lsp1 Lst1 Ly86
Lzts1 Meis3 Mid1 Mpi Mppe1 Ms4a4a Ms4a6b Mag Mtus2 Myh7 Ncoa7 Nectin4 Nfxl1 Nlrc4 Cnp Nxpe3 Osbpl5 Pacsin1 Padi4 Parvg Pcsk2 Pgm5 Pign Plac8 Pld4
Plekhf2 Pln Plod1 Plscr3 Pnpla1 Pnpla3 Pou2f2 Psme2b Pstpip1 Ptges3l Pycard Rac3 Rap1gap2 Rap1gds1 Rcsd1 Rhoh Rnase6 Rnf217 Sag RP23-313J14.7 RP23-389K5.5 RP23-417L14.6 RP24-502D8.3 Rps4l Rrad
Rtn1 Rubcnl Sack1h Scamp2 Scn3b Selenot Sell Serp1 Siglec1 Siglech Skint4 Skint8 Slc15a2 Nat2 Slc43a3 Slc44a3 Smchd1 Snap29 St3gal6 St6galnac1 St6galnac2 St8sia1 Stab1 Stat4 Stx16
Styk1 Tagap Tdg-ps Tdg-ps2 Tifa Tlr7 Tlr9 Tmem171 Tmem50b Tmem51 Tmprss11b Tmprss11g Tmsb4x Tnnt1 Triml1 Tspan33 Tubb2b Unc93a Usp17lc Vill Vma21 Wdfy2 Xlr Zfp488 Zfp964
